Gene list: BMS-536924
Species: Homo sapiens
Database: Enrichr library Proteomics Drug Atlas 2023
Set type: proteins whose abundance changes after treatment with a compound
Resource: https://www.nature.com/articles/s41587-022-01539-0

Up-regulated or higher (142):
ABAT, ABCD1, ABHD3, ABTB1, ACADS, ACSF2, ALDH3B1, ALDH6A1, APOBEC3D, APOBEC3F, ARG2, ATF3, BAIAP3, BBS2, CALHM2, CASTOR2, CD55, CDA, CDK18, CDKN1A, CDKN1C, CLDN3, CLK1, CLK4, CLSTN3,
COL14A1, COQ8A, CST3, CTHRC1, CTSB, CUL7, CYP1A1, CYP24A1, CYP2U1, DCAKD, DDB2, DGAT1, DHRS1, DHTKD1, ELF3, ELMO3, ELOVL6, ENPP5, F2, F2R, F5, FAS, FBXL20, FBXL8, FDXR,
FGFBP1, FN1, FUCA1, GALNT5, GDF15, GRB7, GRN, H1-0, H6PD, HAL, IGFBP3, IGFBP5, IRS2, ISYNA1, ITM2B, KDELR1, KDELR2, KLF3, KLHL29, KLHL36, LAMB2, LRP10, MAN1A1, MAP3K11, MARCKS,
MDM2, MEGF8, MISP3, MLXIPL, MMP14, MPZL2, NDUFA11, NEBL, NIPSNAP3A, NR3C1, NR4A1, NR4A2, OASL, OPTN, PAQR7, PARP9, PBXIP1, PCMTD1, PCMTD2, PDCD4, PDLIM3, PHLDA3, PIP, PLA2G6, PLCD1,
PLD3, PNPLA2, PPL, PRG4, PRMT2, PSMB10, PTPRD, PTPRF, PTPRS, RBL2, RFX5, RIOX1, RNF13, RNF167, RNF170, RTN2, S100A5, SCNN1A, SEMA3B, SEMA3C, SIDT2, SLC43A2, SLC49A4, SULF2, SYTL1,
TACSTD2, TBX3, TFDP2, TJP3, TMEM135, TMEM87B, TMT1A, TNNI3, TP53, TP53I3, TPP1, TRIM2, TSC22D4, VTN, ZER1, ZNF362, ZNF888

Down-regulated or lower (150):
- CENPF (centromere protein F)
- PPRC1 (PPARG related coactivator 1)
- BUB1B (BUB1 mitotic checkpoint serine/threonine kinase B)
- CTNNAL1 (catenin alpha like 1)
- GREB1 (growth regulating estrogen receptor binding 1)
- PHLPP2 (PH domain and leucine rich repeat protein phosphatase 2)
- JUN (Jun proto-oncogene, AP-1 transcription factor subunit)
- KNSTRN (kinetochore localized astrin (SPAG5) binding protein)
- KIF2C (kinesin family member 2C)
- MYBL2 (MYB proto-oncogene like 2)
- DTL (denticleless E3 ubiquitin protein ligase adapter)
- CDC7 (cell division cycle 7)
- SKP2 (S-phase kinase associated protein 2)
- WDR76 (WD repeat domain 76)
- EIF1AD (eukaryotic translation initiation factor 1A domain containing)
- TRIB3 (tribbles pseudokinase 3)
- LRR1 (leucine rich repeat protein 1)
- CCNF (cyclin F)
- ZNF428 (zinc finger protein 428)
- AKAP6 (A-kinase anchoring protein 6)
- MGA (MAX dimerization protein MGA)
- MCM10 (minichromosome maintenance 10 replication initiation factor)
- AUNIP (aurora kinase A and ninein interacting protein)
- ANLN (anillin, actin binding protein)
- ESCO2 (establishment of sister chromatid cohesion N-acetyltransferase 2)
- FLII (FLII actin remodeling protein)
- SGO1 (shugoshin 1)
- RAD54B (RAD54 homolog B)
- DIAPH3 (diaphanous related formin 3)
- AURKA (aurora kinase A)
- SGO2 (shugoshin 2)
- CCNA2 (cyclin A2)
- DNA2 (DNA replication helicase/nuclease 2)
- UCK2 (uridine-cytidine kinase 2)
- F3 (coagulation factor III, tissue factor)
- CCNA1 (cyclin A1)
- MASTL (microtubule associated serine/threonine kinase like)
- NKIRAS1 (NFKB inhibitor interacting Ras like 1)
- ODC1 (ornithine decarboxylase 1)
- TYRO3 (TYRO3 protein tyrosine kinase)
- CKAP2 (cytoskeleton associated protein 2)
- MALT1 (MALT1 paracaspase)
- ANKRD39 (ankyrin repeat domain 39)
- USP37 (ubiquitin specific peptidase 37)
- MYNN (myoneurin)
- TOX2 (TOX high mobility group box family member 2)
- PRR11 (proline rich 11)
- MICA (MHC class I polypeptide-related sequence A)
- KNL1 (kinetochore scaffold 1)
- CDC6 (cell division cycle 6)
- CDKN3 (cyclin dependent kinase inhibitor 3)
- SPDL1 (spindle apparatus coiled-coil protein 1)
- UBE2T (ubiquitin conjugating enzyme E2 T)
- PIMREG (PICALM interacting mitotic regulator)
- TOP2A (DNA topoisomerase II alpha)
- PCLAF (PCNA clamp associated factor)
- EXO1 (exonuclease 1)
- VIM (vimentin)
- NRP1 (neuropilin 1)
- ITGB3BP (integrin subunit beta 3 binding protein)
- LRRC58 (leucine rich repeat containing 58)
- PHLDA2 (pleckstrin homology like domain family A member 2)
- AURKB (aurora kinase B)
- CCNB1 (cyclin B1)
- EGR1 (early growth response 1)
- ARHGAP44 (Rho GTPase activating protein 44)
- BORA (BORA aurora kinase A activator)
- BCAR3 (BCAR3 adaptor protein, NSP family member)
- CDCA5 (cell division cycle associated 5)
- CDC20 (cell division cycle 20)
- ZNF555 (zinc finger protein 555)
- MELK (maternal embryonic leucine zipper kinase)
- NES (nestin)
- ADAM19 (ADAM metallopeptidase domain 19)
- AEN (apoptosis enhancing nuclease)
- CDCA7 (cell division cycle associated 7)
- CENPE (centromere protein E)
- IFFO1 (intermediate filament family orphan 1)
- FBXO5 (F-box protein 5)
- KIF11 (kinesin family member 11)
- UBE2S (ubiquitin conjugating enzyme E2 S)
- ETS2 (ETS proto-oncogene 2, transcription factor)
- DNAH6 (dynein axonemal heavy chain 6)
- ORC6 (origin recognition complex subunit 6)
- HMGCS1 (3-hydroxy-3-methylglutaryl-CoA synthase 1)
- CCNB2 (cyclin B2)
- BCL2L12 (BCL2 like 12)
- GTSE1 (G2 and S-phase expressed 1)
- CDCA2 (cell division cycle associated 2)
- KIF18A (kinesin family member 18A)
- PSRC1 (proline and serine rich coiled-coil 1)
- CENPM (centromere protein M)
- BUB1 (BUB1 mitotic checkpoint serine/threonine kinase)
- ARHGAP11A (Rho GTPase activating protein 11A)
- FRRS1 (ferric chelate reductase 1)
- VDR (vitamin D receptor)
- SYTL3 (synaptotagmin like 3)
- NUSAP1 (nucleolar and spindle associated protein 1)
- OBI1 (ORC ubiquitin ligase 1)
- SH3RF1 (SH3 domain containing ring finger 1)
- AMD1 (adenosylmethionine decarboxylase 1)
- TTK (TTK protein kinase)
- STIL (STIL centriolar assembly protein)
- KIFC1 (kinesin family member C1)
- KIF22 (kinesin family member 22)
- MLPH (melanophilin)
- KPNA2 (karyopherin subunit alpha 2)
- UBE2C (ubiquitin conjugating enzyme E2 C)
- ECT2 (epithelial cell transforming 2)
- SASS6 (SAS-6 centriolar assembly protein)
- BAIAP2 (BAR/IMD domain containing adaptor protein 2)
- TUBE1 (tubulin epsilon 1)
- TACC3 (transforming acidic coiled-coil containing protein 3)
- ATP6V1F (ATPase H+ transporting V1 subunit F)
- CDCA8 (cell division cycle associated 8)
- TPX2 (TPX2 microtubule nucleation factor)
- RRM2 (ribonucleotide reductase regulatory subunit M2)
- GSE1 (Gse1 coiled-coil protein)
- RAD51AP1 (RAD51 associated protein 1)
- PMS2 (PMS1 homolog 2, mismatch repair system component)
- DLGAP5 (DLG associated protein 5)
- SPRY4 (sprouty RTK signaling antagonist 4)
- MRFAP1 (Morf4 family associated protein 1)
- RBIS (ribosomal biogenesis factor)
- SLBP (stem-loop histone mRNA binding protein)
- SLC7A11 (solute carrier family 7 member 11)
- PBK (PDZ binding kinase)
- RAD51 (RAD51 recombinase)
- KIF20B (kinesin family member 20B)
- DEPDC1 (DEP domain containing 1)
- RAD54L (RAD54 like)
- FOSL1 (FOS like 1, AP-1 transcription factor subunit)
- TROAP (trophinin associated protein)
- KIF18B (kinesin family member 18B)
- ATAD2 (ATPase family AAA domain containing 2)
- USP1 (ubiquitin specific peptidase 1)
- CLSPN (claspin)
- ALOXE3 (arachidonate epidermal lipoxygenase 3)
- SACK1D (scaffolding CK1 anchoring protein D)
- TNS4 (tensin 4)
- LDLR (low density lipoprotein receptor)
- GMNN (geminin DNA replication inhibitor)
- PTTG1 (PTTG1 regulator of sister chromatid separation, securin)
- SHCBP1 (SHC binding and spindle associated 1)
- PLK1 (polo like kinase 1)
- TK1 (thymidine kinase 1)
- HMMR (hyaluronan mediated motility receptor)
- DONSON (DNA replication fork stabilization factor DONSON)
- ARHGAP19 (Rho GTPase activating protein 19)
- CEBPB (CCAAT enhancer binding protein beta)
